Organism: Mus musculus
Source: Enrichr library RNAseq Automatic GEO Signatures Mouse
Set type: genes differentially expressed between conditions of a GEO RNA-seq study

Up-regulated or higher (250):
Tnfsf13 Hexa Cstb Ctsb Col6a2 Rpl23a Bmp1 Rps16 Rsad2 Ifi204 Rps3 Rpl26 S100a6 Fabp5 Uqcrh GM10718 Rpl7 Rps27 Tyrobp Pnp Rps7-ps3 Arpc4 Saa3 Ifit2 Col5a2
Gm4332 Ighm Ifitm3 Psmb8 Arf5 Naaa Tmem176b Pdia6 Aif1l Prnp Il18bp Ube2v1 Rps29 Mrfap1 Fcgrt Lox Ifi211 GM15662 Prdx5 Rps27a Rps11 Rpl37 Hspa5 Fcgr1 Ccn2
Plin2 Pla2g15 Ucp2 Txn1 Bgn Fis1 Fth1 Ptpn18 mt-Co3 Cd63 Rpl36al Lst1 F13a1 Rpl14 Cox4i1 Tmem86a Col1a2 Oasl2 Cox6b1 Rps14 Manf Rps15 Sem1 Syngr1 Rps24
Rpl22l1 Angptl4 Fabp4 Ctsd Cuta Apoe Rpl35a Ear2 Rps9 Atp5if1 Serpinh1 Ftl1 Ppia Oas1a GM10719 Uba52 Tspo Rps12-ps3 Lyz2 Col1a1 Rpl19 Tspan4 Ms4a6c Hsp90b1 Bst2
Gpx4 Rpl39 Ldha Mtrnr2l7 Rpl41 Rpl27-ps3 Calr Fcgr4 Ms4a4a Ifitm1 Fscn1 Rps20 C1qc Sat1 Cyba Ap2s1 Tomm6 Selenow S100a4 Col3a1 Spp1 Cfp mt-Nd6 Rps5 Eif1
Myl6 Lgals3bp Gm7536 Mt1 Ly6a Atp5mc3 Pdia3 mt-Nd1 Gsto1 Lars2 Serpinb6a C1qb Slpi Slco2b1 Mif Erdr1x Hebp1 Hcfc1r1 Rpl34 Bri3 Rplp2 Rps27l Rps21 Ecm1 Ly6e
Tuba1b Gabarap Rps2 Rpl13a C5ar1 Ifi27l2a Selenop Sparc Grcc10 Anxa5 Gapdh Ube2l6 Gas6 Trf Igkc Ms4a7 Rpl38 Zbp1 Lgals1 Rps15a Rps3a1 Dhrs3 Rpl37a Oaz1 Rpl30
Igha Serf2 Ubl5 Rpl21 Rpl17 Psap Klk1b11 Aebp1 Tpt1 Chchd2 Isg15 Rpl18 Dcn Anxa2 Ltbp2 Pf4 Rpl23 Ifit3 Ifi47 Rps4x Ifit1 Gm29216 Serpine1 Lgmn Grip2
Atp5pd C1qa H2-K1 Ndufa2 Rtp4 Sod3 Akr1a1 Cops9 Trem2 Chil3 Rps23-ps1 Fbln2 H2-D1 H2az1 Fcer1g Npc2 Rpl24 Pfn1 H3f3b Rpl9 Atp5f1e Rpl18a Eif5a Fcrl2 Rplp1
Irf7 Rpl32 Apoc2 Eef1b2 Grn Rps17 Gm9843 Clec12a Pltp Rps10 GM10800 Timp1 Psme2 Selenom Rps26 Col6a1 Ptms Gstp1 Psme1 Clu Ly6c2 Anp32a Gpx3 Tmsb4x Klk1b1

Down-regulated or lower (250):
Ltf, Trrap, Ubr5, Zeb2, Asap1, Slamf7, Vps13c, Zfp106, Cpeb4, Kmt2a, Kidins220, Trpm7, Pdpr, Klhl24, Usp34, Plxnd1, Lnpep, Huwe1, Gabpb2, Nabp1, Notch2, Wdfy3, Tnrc6a, Ncoa2, Tbc1d17,
Notch1, Cep350, Csf2rb, Ubn2, Jmjd1c, Nipbl, Gvin4, Son, Itga1, Kat6a, Setd7, Strip2, Clec7a, Zc3h12c, Kif21b, Kif1b, Zbed6, Prex1, Dnmt3a, Txnrd1, Lilrb4a, mt-Nd4l, Dmxl1, Zbtb37, Gm12671,
Btaf1, Itsn2, Fryl, Kif13b, Pla2g7, Bod1l, Baz2a, Ric1, Ino80d, Gpd2, Atp8b4, Cat, Itgam, Med13, Gpnmb, Dock10, Med13l, Mtor, H2-M2, Abcc1, Zfp516, Bptf, Ankrd11, Adcy7, Nktr,
Plec, Taok1, Itga4, Med12, Akap9, Golgb1, Ncoa6, Smcr8, Mib1, Syne1, Kmt2d, Dmxl2, Skil, Lyst, F5, Wnk1, Rnf128, Rassf8, Pik3cg, Eea1, Slc26a2, Hipk1, Tnrc6b, Atp1a3, Ranbp2,
Nr4a3, Adgrg6, Hivep1, Zmiz1, Aff1, Cbl, Mki67, Nbeal2, Cnot1, H2-Eb2, Thbs1, Insr, Ralgapb, Itgax, Rreb1, Ep300, Smg1, C3, Spen, Ncor2, Gm10359, Synj1, Mycbp2, Akap13, Dock2,
Prrc2c, Zfp871, Hipk2, Slc7a11, Itgb7, Jak2, Abr, Stard9, Iqgap1, Smchd1, Itprid2, Plxnc1, Mtcl2, Helz2, Spag9, Ankhd1, Dennd4a, Kmt2e, Prkcb, Zfp366, Vps13b, Ppp1r12a, Ankrd44, Mga, Kmt2c,
Srrm2, Csf2ra, Dst, Sema4d, Il6st, Il12b, Myh9, Rassf4, Osbpl8, Tlr8, Birc6, Lrp1, Ncor1, Itgb2, Plekhg2, Tgfbi, Pkd1, Etv3, Ankrd52, Nfat5, Mx1, Csf2rb2, Trio, Cpd, Lrrk2,
Atp11a, Atrx, Hectd4, Itgb8, Rbpj, Plxna1, Tgfbr1, Naip6, Glg1, Pira2, Myof, Sned1, Ndst1, Tlr13, Bltp1, Usf3, Gm26992, Cybb, Atp7a, Plcb2, Acp3, Herc2, Ciita, Sptbn1, Ubr4,
Ddx6, Atp13a3, Map4k4, Macf1, Il7r, Ash1l, Prpf8, Vwf, Spg11, Hectd1, Met, Slk, Usp32, Nsd1, Dock8, Ahnak, Myo5a, Tnks, Ptprs, Slc6a6, Arfgef1, Itch, Arrb1, Ankrd17, Dync1h1,
Sptan1, Kdm3b, Nav1, Aff4, Nrip1, Piezo1, Golga4, Ccdc88a, Fmnl2, Flna, Atl3, Ptpre, Ly75, Vps13d, Arhgap31, Herc1, Baz2b, 9930111J21Rik2, Mmp12, Cds2, Ptprc, Mmp8, Utrn, Srcap, Nin

Gene list: Exposed Antigen Delivery Systems GSE60231 3
Study: GSE60231
